# CPC006 HT29 24H-le 135-20.0

Organism: Homo sapiens
Source: Enrichr library LINCS L1000 Chem Pert
Set type: genes differentially expressed after treatment with a drug or compound
Resource: https://clue.io/

Up-regulated or higher (159):
CASP10, AIRIM, APOE, ERC2, SLC27A3, ASMTL, ASGR2, ANKRD12, EDA2R, TALDO1, TMEM267, ASRGL1, GREM2, DGCR6L, CPA4, PLXNA1, HEMK1, DYNC2LI1, EPOR, CCNI, GDI2, C2CD5, BEX4, SPN, CCL25,
UTP25, CARD8, FOLH1, CYP2J2, BNC2, ERLIN1, GTPBP8, ASB4, GGT1, ARHGEF3, DR1, EDEM1, GGTLC1, GTSE1, HEXB, DNAH9, CBLL1, ARID5A, HSD17B11, TCERG1, AP2S1, CD58, PCDH7, SLC22A1, ARIH1,
SRC, TMEM50A, ADAM10, KIF5C, GART, APOD, GABRG2, IL17RB, SPACA9, APOC4, FOXRED2, DNASE1L2, RRP8, C5, UBE2C, VAV3, DNASE2, PROS1, SLC3A2, C1orf35, ACTG1, ANP32A, ASF1B, EP300, CD81,
PTPRF, ATXN2L, CDK13, SMC1A, ARMC6, CD40, PTPRC, RBM15B, SND1-IT1, CYSLTR2, ADCY2, PRKAG2, GP9, MNAT1, ASB6, ATXN10, TRIM13, NEDD4L, PLXDC1, DRD2, RABL6, CYP2W1, APOA1, CCDC144A, CDH3,
CAD, BRCA2, UNC93B1, COL8A2, SNCA, ABCE1, ALDH1L1, SIKE1, GRID2, NQO2, CRTC3, DLEC1, ACOX1, JUN, DYRK2, DCAF10, ZNF813, GYS1, CLDND1, DNAJC9, COX8A, DTL, ERG, SSTR3, PTK2B,
CDHR1, SORBS3, RRN3, EPN2, IL1B, PKP3, EPRS1, VWA7, FGFR2, MAIP1, STXBP2, CLN3, CNOT1, FRZB, RFPL2, CNPPD1, CAT, RPL18, AVIL, APBA1, CPNE6, FMO3, MVB12B, CRY2, NOP14-AS1,
BTF3P11, HLF, APOOL, ATP11A, ASS1, DPT, SLC14A2, TANC2, ADH5

Down-regulated or lower (40):
AAK1 ASB1 ATP5MJ AURKA BAD CD4 CD47 CNIH1 DAXX DCSTAMP DNTTIP2 DRAM1 DTNA EI24 EIF4B EIF4G1 ENOPH1 EPHX2 GFI1B GFRA2 GPATCH3 GPR25 H1-1 HAVCR1 HROB
ITGB5 KCNK10 KCNK15 NOP14-AS1 NPC1 NPR2 OXCT1 PRUNE1 PSMD10 PUS7L RPN1 SEC61A2 SNTB2 TEAD3 TFDP1
